# Sodium Arsenite-30 mg/kg in Saline-Rat-Liver-3d

Organism: Rattus norvegicus
Source: Enrichr library DrugMatrix
Set type: genes differentially expressed in rat or human cells and tissues after a compound
Resource: https://ntp.niehs.nih.gov/drugmatrix/

Up-regulated or higher (301):
Smad5, Leng9, Gch1, Prpsap2, Tnfrsf11b, Psmb4, Ca5a, Vegfa, Akr1c14, Dpyd, Slc39a4, Zfp36l1, Gclm, Echdc1, Gadd45a, Chdh, Rida, Cd3d, Fah, Fads2, Xylb, Fetub, Serpini2, Mgat3, Aifm1,
As3mt, Cltc, Spns1, Wbp2, Rack1, Tspan12, Spp2, Pcca, Sult1e1, Ehhadh, Rrp7a, Pkd2, Nqo1, Rps3a, F5, UGT1A6, P2rx2, Psma6, Thada, Pip5k1c, Mrps30, Sds, Katnbl1, RGD1564906, Aox1,
Serpina3n, Eif2s2, Uqcrc2, Zeb1, Hibadh, Sert1, HSD3B, Spon2, Uqcrh, Nme2, Tmbim6, Nupr1, Banf1, Pbld1, Acox1, Cpt2, Akr1b15, Glyatl2, Gpha2, Snrpel1, Atp5mf, Cideb, Fkbp1a, Cyp2a2, Dsp,
Hadhb, Icam1, Kcna2, Kdelr2, Mmp2, Gsr, Timm23, Hand1, Cp, Gstp1, Retreg1, Fads1, Dhtkd1, Tmem14c, Sars1, Mbl1, Ccs, Lamtor2, Tacr1, Hsd17b2, Araf, Kmo, Marchf6, Orm1, Retsat,
Hrg, Apoa2, Cpt1a, Acat1, Auh, Aadat, Aldh3a2, Serpina7, Acads, Nptxr, Chpt1, Perp, Sult1b1, Slc7a12, Nr0b2, Psmd6, Tln2, Slc3a2, C1qbp, Adora3, LOC120102456, Npm1, Mpst, Ugt2b15, Usp2,
Hprt1, Kmt2b, Rps8, Hsd17b10, Fabp7, Decr1, Slc25a20, Ugp2, Atp5pb, Scarb1, Ghdc, Cr1l, Slc48a1, Hmox1, Acadvl, Fth1, Acsm2, Akr1d1, SULT1C1, Rpl35a, Ccng1, Slc27a2, LOC302085, Herpud1, Pebp1,
Slc37a4, Serpina3c, Acaa1b, Rps17, Rps7-ps20, Cyp3a23-3a1, Slc25a25, Mrps5, Ppm1f, Cyp2e1, Scn4a, Fmo1, C8b, Gstt1, Ptgr1, Rnase4, Isg20l1, Cyp8b1, Ephx2, Arf4, Dusp2, Nr1h4, Dhdds, Cd302, Rps5,
Chac1, Lrp11, Tnf, Slc26a8, Ubqln1, Ces1c, Zfp36, Nipsnap1, Dnaja2, Enpp2, G6pc1, Aldh6a1, Man2a1, RGD1561181, Rps20, Lgals8, Rps10, Clu, Sult1a1, Cmbl, Grpel1, Immt, Rps19, Creg1, Alas1,
Pgap6, Txn1, C2, Cyp1a2, Pck1, Rpsa, Pip4p2, Faap24, Adhfe1, Rpl10a, Rai14, Tat, Amacr, Cstb, Dapk1, Ces1e, Apoa1, Asic3, Ppcs, Selenbp1, Eef1b2, Zfp598, Alb, Pabir1, Olig1,
Papss1, Akap4, Gclc, Ephx1, Hacl1, Mat1a, Lrpprc, Pold4, Gsta2, Akr1c3, Ube2b, Zfp354a, Me1, Sod1, Rab5if, Slc40a1, Paics, Asgr1, Hmgcr, Echs1, Pld2, Fh, C4bpb, Gdf15, Gstt3,
Apoe, Slc10a1, Serpina10, Prdx1, Gstm1, Gsta3, Tmt1a, Gchfr, Akr7a3, Ibsp, Tsku, Tmem218, Ahcy, Hsd3b7, Pigr, Abcc3, Slc22a1, Slc38a2, Sephs2, Acaa2, Gc, Ugdh, Hoga1, Washc3, Afg3l2, Lage3,
Plau, Shmt2, S100b, Ifrd1, Btg2, Reep6, Cyp7a1, Ndufs2, Adh7, Pnpla2, LOC679725, Atf3, Fmo5, Sec31a, Capn15, Plg, Cd63, Eif4ebp1, Hspb8, Vps51, Gys2, Rpl18, Nnt, Adh4, Rpl32

Down-regulated or lower (299):
Abca8a, Abcb11, Abcc6, Abhd2, Acadm, Acly, Acp2, Actl6a, Adh1c, Adi1, Adtrp, Aif1, Akr1a1, Alad, Alas2, Alcam, Ang, Apcs, Apoa5, Apoc1, Aspg, Atp1b1, Atp5f1a, Atp5mc1, Atp5mc2,
Atp5mc3, Atp6v0b, Avpr1a, Azgp1, Baat, Bckdhb, Bnip3l, Bri3, C18h18orf32, C1qa, C1qb, C1qc, C3, C9, Ca3, Calm2, Carhsp1, Cavin3, Cbs, Ccdc126, Ccdc47, Ccl6, Cd74, Cdc42, Cdc50a,
Cdh1, Cdo1, Cfi, Cisd1, Clp1, Cmpk1, Col4a1, Comt, Cope, Cops9, Copz1, Cox7b, Cpb2, Cpn1, Creld2, Crot, Csrp1, Ctdsp1, Cth, Ctss, Cxcl12, Cycs, Cyp2c11, Cyp2c22, Cyp2c6,
Cyp2f4, Cyp4f6, Cyp51, Dcxr, Ddc, Dgat2, Dio1, Dnase1l3, Dpp4, Dus1l, Dusp3, Dynlt3, Echdc2, Eef2, Ei24, Eif2s1, Eif4g2, Eif5, Esd, Fabp1, Fahd1, Fahd2a, Fasn, Fbxw5, Fcgrt,
Fcna, Fgb, Ftcd, G0s2, Gamt, Gbe1, Gck, Gckr, Gjb1, Gnmt, Grhpr, Guk1, Hacd2, Hadh, Hal, Hao2, HIST1H4B, Hmgn1, Hnrnpm, Hp, Hspa5, Hspe1, Htra1, Igfbp3, Insig2,
Isca2, Itih3, Itm2c, Khk, Pnp, Kynu, Lamtor1, Lcat, Ldha, Ldhal1, Lhpp, Lipc, LOC100910973, LOC120101643, LOC685548, Lrp1, Lsr, Macroh2a1, Mal2, Map2k5, Mcee, Mgat4b, Mgst1, Micos10, Mogs,
Mpc1, Mpnd, Mpp1, Mrfap1, Mrpl16, Msrb1, Mtarc1, Mtarc2, Mtch2, Mvd, Napa, Ndufa5, Ndufb10, Ndufb11, Ndufb8, Nfe2l2, Nit1, Nlgn2, Nos2, Npc2, Nrep, Nsdhl, Nsun2, Nt5e, Oas1k,
Os9, Osgin1, Ostf1, Pacc1, Pah, Papss2, Park7, Pdia3, Pdia5, Pemt, Pgam1, Pgk1, Phb2, Pitpnb, Pkdcc, Pkig, Pklr, Plaat3, Plac8, Plbd1, Plpbp, Pmvk, Polg2, Pon1, Ppa1,
Ppp1r3c, Prelid1, Prlr, Prodh2, Prph, Psma4, Psma5, Psmb10, Psmb3, Psmb7, Psmb9, Psmc2, Psme2, Psmg1, Pts, Pttg1ip, Puf60, Rab11a, Rab38, Rarres2, Rbbp7, Rbp1, Rcbtb2, Rcl1, Reln,
RGD1565157, Rnaset2, Rnf130, Rnls, Rpl10, Rpl12, Rpl6, Rps15, RT1-Da, Samm50, Sc5d, Sdhb, Selenop, Selenow, Serp1, Serpina3m, Serpind1, Serping1, Sigmar1, Skap2, Slc19a2, Slc22a18, Slc22a7, Slc39a8, Slc66a2,
Slco2b1, Smim14, Snw1, Snx3, Sparc, Spcs3, Srd5a1, St3gal6, Stac3, Stat3, Stmp1, Sub1, Sult2a1, Sumo3, Sypl1, Tagln2, Taldo1, Tars1, Tbca, Tbce, Tcp1, Tgm2, Tmed10, Tmed7, Tmed9,
Tmem176a, Tmem256, Tmem50a, Tram1, Trir, Tsc22d1, Tsen34, Tst, Tubb4b, Txndc15, Txnip, Tyrobp, Ube2f, Ube2l6, Urah, Use1, Uso1, Vkorc1, Wbp1l, Wdr83os, Xpo7, Yipf1, Zfand6, Znrf1
